Gene set: Methylprednisolone succinate_CHP-212
Species: Homo sapiens
Database: Harmonizome dataset Tahoe Therapeutics Tahoe 100M Perturbation Atlas
Description: Methylprednisolone succinate perturbation in CHP-212 cell line (Tahoe Therapeutics)
Set type: drug perturbation
Association: gene-drug perturbation associations by differential expression of gene following drug perturbation
Measurement: gene expression by RNA-seq

Increased expression (100):
DDX1 LSAMP PRKCA VCL FMN1 NRG1 NALF1 PTPRD HNRNPA2B1 MSI2 LINGO2 GULP1 LGR5 LPIN1 TRIB2 RBMS3 LRFN5 EXT1 PSD3 CADM2 AUTS2 SEPTIN9 ZNF804A PLCB1 IGFBP3
FN1 DSCAM RNF213 NREP RAD51B TCF7L2 DST DPH6 SYT1 BCAS3 TMTC2 TIMP3 CPED1 TPM4 UNC5C CANX UBR5 COL3A1 RASSF8 ZSWIM6 HSPD1 SMYD3 ADGRB3 MEIS2 ADARB1
MAML2 SLITRK6 CRH PTPRG VIM PRKDC PTPRK DNM3 PCNX4 DYNC1H1 SPTBN1 CACNA2D1 HSP90AB1 YEATS2 PRKAR1A CD36 NPAS2 PRKCE ZCCHC7 HSPA5 ATRX AHNAK FNDC3B ATRNL1 KCNQ5
GLI3 CDH10 TANC2 STK38L DDX5 EXOC4 ARID1B GPC5 TENM4 ANTXR1 AKAP12 GNPDA1 MTAP ZNF609 THSD4 VMP1 NBEA NUFIP2 ANGPT1 MGAT5 SLC8A1 KANTR ARHGAP24 ACTN4 GPC6

Decreased expression (100):
IGF2, GAPDH, COL1A1, PABPC1, RPL38, EIF1, PRRC2C, RPS6, GOLGA4, TMSB10, LUC7L3, RPL7A, RPL35A, RUNX1, RPLP1, MTDH, RPS2, NPM1, RPS25, PHIP, RTN4, FTL, B2M, RPS12, ATP1B3,
KMT2E, IARS2, RPL36, RPS3, PLAT, RPL19, KMT2C, CDC27, GLG1, CLINT1, ZNF292, TOMM20, HILPDA, BOD1L1, SRP54, PHF21A, SPARC, ARPP19, PCBP2, S100A6, ACTR2, RNMT, ASH1L, NIPBL, MED13,
RPS14, RLF, PCM1, RPL12, KDM3A, BNIP3, ACTG1, UBE2B, MYH10, LYST, PRPF40A, SBF2, SON, NFAT5, STARD4, MEF2A, CNBP, RPS19, ARL6IP1, MARK3, LMNA, RPS16, PRR11, CTNNB1, PRP4K,
RPL34, CBFB, NAMPT, NPEPPS, STC1, DDX18, CBX3, GDF15, RBM25, DHX8, CABIN1, ELF2, H3-3B, CCNL1, USP32, RPL28, CKAP2, ANGPTL4, H1-4, MCFD2, TP53, MXI1, S100A9, XPO1, FKBP1A
